# BRD-K84924563_6-diazo-5-oxo-l-norleucine_VCAP_6.0_h_40.0_um

Organism: Homo sapiens
Source: Harmonizome dataset LINCS L1000 CMAP Signatures of Differentially Expressed Genes for Small Molecules
Set type: small molecule perturbation
Association: gene-small molecule associations by differential expression of gene following small molecule perturbation
Measurement: gene expression by L1000 assay

Increased expression (40):
- MNDA (myeloid cell nuclear differentiation antigen)
- HHEX (hematopoietically expressed homeobox)
- S100A9 (S100 calcium binding protein A9)
- F11R (F11 receptor)
- SFRP1 (secreted frizzled related protein 1)
- STC1 (stanniocalcin 1)
- AZGP1 (alpha-2-glycoprotein 1, zinc-binding)
- TBC1D9 (TBC1 domain family member 9)
- LDOC1 (LDOC1 regulator of NFKB signaling)
- CXCL8 (C-X-C motif chemokine ligand 8)
- KRT15 (keratin 15)
- VAMP8 (vesicle associated membrane protein 8)
- VEGFA (vascular endothelial growth factor A)
- RTN1 (reticulon 1)
- SCGB2A2 (secretoglobin family 2A member 2)
- BLNK (B cell linker)
- 1060P11.3
- TSPAN7 (tetraspanin 7)
- IPO13 (importin 13)
- COL4A5 (collagen type IV alpha 5 chain)
- NIBAN1 (niban apoptosis regulator 1)
- TNFSF10 (TNF superfamily member 10)
- SCGB1D2 (secretoglobin family 1D member 2)
- SLC2A3 (solute carrier family 2 member 3)
- YBX3 (Y-box binding protein 3)
- LYN (LYN proto-oncogene, Src family tyrosine kinase)
- MZB1 (marginal zone B and B1 cell specific protein)
- JAG1 (jagged canonical Notch ligand 1)
- S100A8 (S100 calcium binding protein A8)
- CNPY3 (canopy FGF signaling regulator 3)
- PBXIP1 (PBX homeobox interacting protein 1)
- GLRX (glutaredoxin)
- CSTA (cystatin A)
- KRT18 (keratin 18)
- GABRP (gamma-aminobutyric acid type A receptor subunit pi)
- SLC25A14 (solute carrier family 25 member 14)
- KRT6A (keratin 6A)
- CALR (calreticulin)
- CDH3 (cadherin 3)
- RNH1 (ribonuclease/angiogenin inhibitor 1)

Decreased expression (20):
CHAC1 TSPAN13 FOLR1 TMEM106B SLC35F2 PRR7 EIF5A AASDHPPT CDKN3 SATB1 C1QTNF3 SLC1A1 C6orf62 FABP5 EIF4B PSMD10 HOXC6 DCN TM4SF1 BCAT1
